Organism: Homo sapiens
Source: Enrichr library LINCS L1000 Chem Pert Consensus Sigs
Set type: genes differentially expressed after treatment with a drug or compound
Resource: https://maayanlab.cloud/sigcom-lincs/#/Download

Up-regulated or higher (244):
ABHD4, ABHD6, ACTA2, ACTG2, ADAMTS5, ADH5, ADM, ADPRM, ADSL, AKR1B10, AKR1C1, AKR1C2, AKR1C3, ALDH3A1, ALOX5, ALOX5AP, ANGPTL2, ANXA1, APOC1, ASPN, ATP6V0E2, BTG3, CALML3, CAMK2N1, CASP4,
CBLB, CCL2, CCL4, CCND3, CD200, CD69, CDH1, CEMIP, CEMIP2, CGRRF1, CHEK2, CHI3L1, CHRNA1, CHST15, CLDN7, CLDN8, CLIC5, CLTB, COPE, COPS7A, CP, CRABP1, CRIP1, CRISP3, CRYAB,
CST1, CST4, CSTA, CXCL10, CXCL12, CXCL8, CYB5R4, CYP4F3, DAZAP2, DCN, DCXR, DDX10, DET1, DIPK1A, DKK1, DNAJC15, DOCK4, EAPP, EDNRB, EEF1E1, EIF5A, EMP1, EVI2A, F2RL1, FABP7,
FAS, FCGR2B, FCGR2C, FEZ1, FGR, FPR1, FXYD3, FZD7, G0S2, G6PD, GBP2, GGH, GPR65, GPX2, GPX3, GSTT1, HBB, HIGD2A, HLA-DOB, HLA-DQA1, HMOX1, HSPBAP1, HTRA1, IFITM2, IGFBP4,
IKZF1, IL15, IL1B, IL1RN, KRT13, KRT15, KRT19, KRT5, KRT6B, KRT81, KYNU, LAPTM5, LCN2, LGALS1, LGALS3, LSM6, LY96, MAB21L2, MAFB, MAMLD1, MAP2K5, MAP2K6, MAPK6, MARCKSL1, MCTS1,
MED28, METRN, METTL18, MICB, MMP1, MNAT1, MNDA, MOSPD1, MRPL15, MRPS10, MRPS16, MRPS28, MSR1, MT1X, NAMPT, NDUFB5, NEDD9, NES, NLGN4X, NQO1, NRN1, ODC1, OLFML3, OXA1L, PDLIM1,
PEG10, PERP, PEX11A, PGD, PHLDA1, PKIA, PKP1, PLA2G2A, PLAC8, PLK1, PLS1, POLB, POPDC3, PPBP, PPDPF, PPIF, PPP2R3C, PRDX2, PRPF4, PSMA3, PSMB10, PSMB9, PTX3, PYCARD, RCN2,
RELN, RGCC, RNASE2, RNF167, RPA3, RPS4Y1, S100A10, S100A11, S100A14, S100A4, S100A8, S100A9, SCAND1, SCGB1D2, SCGB2A1, SDCBP, SDF2L1, SELL, SERPINB2, SFN, SH3BGRL3, SLC25A14, SLC25A46, SLC35A3, SLC35A5,
SLC7A11, SLPI, SNAI2, SOX11, SPINK4, SPON1, SPON2, SPTSSA, SRPX, STC2, STEAP1, STIMATE, SUPV3L1, TACSTD2, TAF10, TALDO1, THBD, THBS2, TIMM17B, TIMM22, TIMM9, TMEM140, TMSB15A, TNC, TPD52L1,
TPD52L2, TRIM29, TRMT5, TSPAN6, TST, TXN, UBE2C, UBE2E3, UCHL1, UQCR10, UTP14A, UXT, VSIG4, VSNL1, VTCN1, WASF1, ZBTB20, ZNF395, ZNF586

Down-regulated or lower (247):
GNAI1 KCNQ1 PNN MSL1 TIMP1 TCIRG1 DEGS1 LTBP3 SNRNP70 RRP12 NPR3 CARMIL1 KCTD12 CYB5R2 DDX42 PPP1R13L CXCL13 GRB10 SLC75A1 KMT5B KDM3A IPO13 CERS2 ACADVL MICAL1
WWC2 GSTP1 TGOLN2 ARGLU1 ITGAV SYNPO PLOD2 SCG5 OAT PPME1 ENC1 ASCL1 PMEPA1 ITGA3 AZGP1 CCL20 MMP9 GALNT12 PRSS21 NME3 CUX1 PDZD2 CPM ID2 ANKRD11
SPINK1 QPCT RRAGA PFKP CAPN2 ITM2C MACF1 FOS INSR MAST4 P4HTM ABCA3 WNK1 PDK3 KCNK3 ZNF692 BTBD3 NISCH SNRNP200 PLCB3 SOBP SMAD7 QSOX1 EPB41L3 TRAF5
EDIL3 PIEZO1 RASSF2 MAGEA6 EFHD1 ZKSCAN1 RAB21 IL13RA2 MAGEA3 NBPF10 BEX1 TGM2 TATDN2 AGAP1 LMO2 MAGEB2 PCYOX1 OFD1 DMXL2 EIF1AX SMC1A SNAP25 SPRED2 ARAP2 LUC7L3
COL9A3 SETBP1 MSN HLA-DRB1 HOPX SIRPA SRSF11 QDPR PGC PBX1 KDM5A BRD2 PROM1 HERPUD1 PBX3 COL9A2 CENPE KTN1 LIMS1 MECOM LRRFIP1 BRD4 FBXO21 CGA ENPP2
FBP1 CHD4 CXADR MAP7 DGKZ FABP6 CCL19 SPINK2 SMARCA1 REG3A RANBP2 VNN1 GALNT2 MPRIP HOXC10 KIF5B MATN2 CKB NECTIN2 EIF4G1 ORM1 GATM ERAP2 DOCK9 FGFR3
SH3BGRL RBM34 PDZK1IP1 CPSF1 PLAT MTMR11 BPIFA1 PFKFB3 PLAGL1 HMG20B COL2A1 RPIA AMDHD2 LAMP3 AIM2 PALLD COL16A1 FSTL1 CD320 TGFA PER2 TOX3 GLS TNFAIP3 ZBTB38
NR3C1 FOXO4 SEMA3C PHACTR2 BIK OSMR MLXIP CD74 COL4A5 SF3B2 CACNA1D NEFH SCAF11 PLAAT3 PPP2R5E CA9 FXYD6 KHDC4 CPE ADAM9 OSBPL10 UPF3A RRBP1 ME3 CST6
NACC2 BCAM GRAMD1B NDRG1 GOLGA8H AMPD2 RAB20 C2CD2 PNISR NINL SERPINB6 ARID4B ITPRID2 ITGA6 FNDC3B PHKA1 SORBS2 ID4 CACNA2D2 HLA-DRA MXRA7 ACKR3 KLF6 GOLGA8A PLEK2
STAR JMJD6 MYRF ANO1 MSMB ST3GAL5 DUSP3 CAVIN1 TRIM14 KIF3B DNAJB2 ID1 PGAM1 FOXF1 KIF2C WSB1 VEGFA TMC5 IL6ST EIF5B SPAG16 LSR

Set: SMI-4a
